SYK druginhibition human GSE43510 sample 2060
Homo sapiens, Enrichr library Gene Perturbations from GEO

Study: GSE43510
Set type: genes differentially expressed after knockdown, knockout, mutation or overexpression of the named gene
Resource: http://www.ncbi.nlm.nih.gov/geo/

Up-regulated or higher (275):
PIM2, CLMB, PDE4B, RNF41, PLEKHG1, CYP1A1, TRHDE, AHSA2P, ARHGEF6, MYL5, CCDC121, CD69, CYS1, RASSF6, IRF1, EZR, BMP7, CCDC146, SEPTIN6, S1PR1, PLEKHA2, ATL1, PNRC1, ACSS1, NUAK2,
MAP2K5, USP53, NT5C2, SUSD3, CD52, TNFSF4, SAV1, BIRC3, DUSP6, POU2AF1, RGS1, GLCCI1, GNG7, ZNF479, LITAF, MXD3, FNBP1, COL9A3, MME, JAK1, SNX2, OAS1, SLC30A4, RHOH, YIPF1,
SMAD1, SETBP1, PIK3CA, OTUD1, KRTAP4-1, KANK2, PHF11, WASF3, ZC3H6, FBXO43, ELK3, DPEP2, MUC16, PSRC1, ANK1, IRF2, SECISBP2L, CASD1, FNBP1L, TIMELESS, PLSCR4, SATB2, TXNIP, CERK, PRKCB,
MCTP2, YPEL5, TTC21A, STXBP6, FOXP1, EIF2AK3, ORAI2, CLK1, NOL4, ATM, NCKAP1L, TSPAN31, TMX4, WASHC4, ZDBF2, DAPL1, SLC35E3, KLHL24, ADPRM, NMRK1, FBLN5, CEP126, TRIM55, RUFY3, ZMAT1,
C16orf54, RNFT2, EDEM1, TNFSF10, MTIF3, GUCY2C, TMPRSS15, SLC6A16, RIMS3, PIM1, CDK13, ATOSA, VPREB1, SLC16A4, FZD3, LTB, PNPLA8, CYSLTR1, TXLNB, ISG20, QRSL1, HTRA4, BTG1, LRRC37A3, GSDME,
LYPLAL1, B3GLCT, JMJD1C, CAPN14, TUBB2B, MYLIP, BNIP3L, IL10RA, KHNYN, STARD9, TBC1D10C, NPHP3, RESF1, MAP1LC3B, RAMP1, TCL1A, FBXO15, CD19, TRIM52, PLTP, CCDC112, HLA-DMB, PBXIP1, SGCE, CEP128,
KANSL1-AS1, SLC2A5, SHOX2, DRC10, BTG2, TRADD, CXCR4, TAPBPL, PCDH9, FAM117A, GSAP, SNTA1, ING4, FCRL1, IQUB, BACH2, PHYH, HEPACAM2, ST8SIA4, ST14, SYTL2, GPR137C, TP53INP1, LRRTM4, IFT57,
CCNDBP1, TRAF6, STK17A, CHST15, IL10RB, YPEL2, GMFG, DHTKD1, ABAT, S100A10, IQCN, EVI2B, TMCC1, ANKRD36BP2, SP140, AP3B1, AICDA, SAT1, ZNF608, COL18A1, CHPT1, FCMR, RMI2, MAD1L1, WDR11,
ZNF101, ARLN, SDCBP, TMEM107, RBMS1, TLE5, AEBP1, TJP2, GORASP1, TMEM140, THEMIS2, CCDC92, RCSD1, CD37, NCOA3, PAN2, CHMP7, CFAP299, RHBDF2, SUGCT, ELAPOR1, RASL10A, GUCD1, ADA2, YPEL3,
HSH2D, ENPP3, DCAF12, CPNE2, UBALD2, YPEL1, CD27, SARAF, PEG10, BCR, RRBP1, KLHL2, NLRC5, E2F7, CCDC85A, HCG27, SUN2, XBP1, SH3TC1, MARCHF1, WASF2, FAM43A, ZC3H12D, TAGAP, UHRF2,
PCGF5, UMODL1, GADD45A, DTX1, TMEM263, CDKN1B, CDC25B, ID3, DNAJB2, CTPS2, PLA2G15, PSD3, TSC22D3, FCRL3, CREBRF, PIK3IP1, LINC00324, HRK, GRAMD1C, LRRK2, PRM1, ZNF831, CCDC68, LGALS1, FCHO2

Down-regulated or lower (325):
ABCC4 ABCE1 ABHD6 ACY3 ADSS2 AGPS AK2 AKAP19 ALG3 ALKBH2 AMD1 ANKLE1 AP1S3 ARHGEF3 ARRDC4 ASCC3 ASMTL BCAR3 BCAT1 BCS1L BRIX1 BYSL C11orf24 C8orf33 CAD
CALR CAMKMT CAMP CARNMT1 CBS CCDC86 CD247 CD320 CDC25A CDC6 CFAP418 CHAC2 CHCHD4 CHID1 CLIP4 CMPK2 CMSS1 CMTM8 COA7 COQ3 CPOX CTPS1 CTSC CTU2 CYB5D1
DCAF17 DCN DDN DDX10 DDX19A DDX21 DDX55 DEPTOR DESI1 DHCR7 DLAT DNAJC12 DNER DUS3L DUS4L DUSP2 DUSP7 EBNA1BP2 EIF2B3 EMB ENDOD1 ESF1 ETS2 EXOSC5 F12
FAIM FAM162A FAM81A FAM89A FANCB FARSA FARSB FASTKD2 FBXO6 FCRLB FKBP4 FLAD1 FNDC1 FXN GALNT12 GALNT3 GART GATM GCFC2 GEMIN5 GEMIN6 GFM1 GLRX2 GMDS GNL2
GNPDA1 GPATCH4 GPD1L GPER1 GPR82 GRPEL1 GSPT1 HAUS6 HEATR1 HEATR3 HEMGN HK2 HSD17B6 HSPA5 HSPA9 HSPE1 IDH3A IFI30 IFRD2 IPO11 IPO4 IRF2BPL ITGA4 ITGB2 KBTBD11
KBTBD6 KCNK12 KDSR KLF10 KLHL23 LIMA1 LINC00487 LINC02909 LRP8 LTV1 LYAR MACC1 MACIR MAGOHB MAK16 MANEAL MANF MAT2A MECR METRNL METTL1 METTL8 MFSD6 MIMS1 MIR17
MIX23 MRPL4 MRPS2 MRTO4 MTFMT MTHFD1L MYBBP1A NADK2 NAF1 NANP NAT10 NCBP1 NCEH1 NDUFAF4 NEXN NIP7 NLN NLRP11 NLRP4 NOLC1 NOM1 NOP16 NPM3 NTHL1 NUDCD1
OAT OGFOD1 OTUD6B OXNAD1 PA2G4 PAK1IP1 PDCD2L PDE12 PDE9A PDIA5 PDP2 PDSS1 PDZRN4 PFAS PGAM5 PHB1 PIGW PITX1 PLD6 PLEK PNO1 PNP PNPT1 PODXL POLR1A
POLR1B POLR3G POP1 PPARGC1B PPIF PPRC1 PRDM10 PRKAR2B PRKCD PRMT3 PRMT5 PSME3 PSMG1 PTCD2 PUM3 PUS1 PUS7 QDPR RABEPK RECK RFESD RIDA RIOX2 RPF2 RPL27A
RPL37A RPP40 RRP15 RRP9 RWDD1 S100A4 SACS SCAMP1 SDF2L1 SDHAF3 SEH1L SERBP1 SERPINA9 SFXN4 SH2D3A SIAH2 SIGMAR1 SLC16A1 SLC19A2 SLC25A32 SLC25A37 SLC25A43 SLC27A5 SLC30A1 SLC39A4
SLC3A2 SLC5A6 SLC7A11 SLC7A5 SLCO4A1 SMIM13 SPP1 SPTY2D1 SRFBP1 SRM SRPRB ST8SIA5 STIP1 SURF6 SUV39H2 TAF1A TAF4B TAMM41 TBC1D30 TBC1D4 TEX2 TFB2M TFEC TFRC THEM4
TIMM44 TIMM50 TIMM8A TIPIN TMEM147 TMEM185B TMEM200A TMEM255A TMEM33 TMEM38B TOMM70 TRAP1 TRIM65 TRIM9 TRMT10C TSEN2 TSR1 TTC27 TTLL12 TWNK UAP1 UCHL5 UNG UTP14A UTP15
UTP20 UTP25 UTP4 WDR3 WDR36 WDR4 WDR43 WDR46 WDR75 WDR89 YIF1A YRDC ZFP69 ZFP69B ZMYND19 ZNF165 ZNF30 ZNF485 ZNF552 ZNF57 ZNF593 ZNF814 ZNHIT6 ZNRD2 ZPBP2
